Gene list: PRKAA1 knockdown 96h PC3
Species: Homo sapiens
Database: Enrichr library L1000 Kinase and GPCR Perturbations
Set type: genes differentially expressed after knockdown, knockout, mutation or overexpression of the named gene
Resource: https://clue.io/

Up-regulated or higher (300):
RPS2P45, FGFR2, EPHA5, LINC01558, CCDC33, DNAI1, KDM6B, JMJD6, ZC2HC1C, SCN11A, LINC00652, EXOC7, SLC38A7, ZIC4, TRADD, DCLK2, CSNK2A2, POFUT2, DNALI1, AMELX, NEURL1, TACR1, UNC13A, FTL, GSTA3,
ZNF355P, IMPG1, WBP2, OR7C1, BET1L, MAGEL2, PBXIP1, LOC646934, MYO1D, ADAM3A, SUGP1, C5AR2, EPB41L5, TBC1D22B, LOC100134713, ADPRH, PLSCR2, SWAP70, EDA, OR10H2, GON4L, MAP3K9, HECW1, RAD52, TTTY2,
SCAND2P, DRC11, RHD, GAB1, HS3ST3B1, BTN2A3P, KIR2DL1, AP4E1, LOC647070, ADAMTS6, TAS2R4, PCDHA6, MS4A5, LAMA1, PRKN, CTNS, RNF40, ZNF157, LOC1720, PRDM12, GPR3, TEX15, POMT2, FRS2, IGKV1-5,
TRIM2, GBX1, ENTPD7, NYX, FCGR1A, TP53AIP1, TMEM63A, HCRTR2, KCNQ3, SPATA1, OR3A2, CHRNB4, MAGEB4, TBC1D29P, SPACA1, RSF1, IBA57, OR7E19P, HBP1, PPEF2, H3C12, LOC57399, TIGD6, RFPL3, OR2J2,
FLJ11292, MARF1, TRIM10, ULBP1, SLC6A9, DIAPH2-AS1, VAMP1, DAGLA, RAB9BP1, HSF1, GLRA1, SZT2, FBXW12, KLHL18, TAS2R8, MED18, SPATA31F2P, IMP4, TTC22, MR1, GPR137, PRDM9, SEC14L5, GADD45A, BTF3P11,
KNL1, GRM5, SCIN, HUNK, LRRC31, HTR4, KDM8, MBTD1, TRPM1, WDR7, AARS1, NR0B2, KCNJ4, NPHP1, H2BC14, SNX13, GEMIN8, TRIM31, OTUD7B, LRRC23, BTRC, ZNF471, AKAP5, ABCA2, LPAL2,
PGS1, KSR1, MUTYH, AP5Z1, DELEC1, SCAMP5, HPCAL4, CDKN2B, OR2C1, CCDC57, LDHAL6B, TRIM13, B3GALT2, GOLGA2P5, LOC100130741, SCUBE3, OR3A3, IFNGR2, MAP2K5, KIR2DL4, DDR1-DT, ZER1, TSKS, GFOD2, CABP1,
MARCHF2, CNNM2, PIAS1, SMIM2, NPY6RP, RAPGEF1, RECQL5, CCR8, PCCA, SLC7A10, TMEM144, TRAV8-3, VHL, UBQLN3, SPAM1, FAM135A, UBE2O, BTBD7, SCRN3, PPARA, DOC2B, CLCN7, MIP, UBE2J1, OSBPL7,
ARPIN, SOX30, GGA3, B3GALT5, MAP1LC3B, CHD5, PRKCQ, NEUROD6, ADAM30, ALAS1, BMI1, SLC6A5, PCDHGB6, FLJ11710, CT62, FLJ42627, SAYSD1, LOC79999, DNAJC3, CEACAM21, TAS2R9, KCTD7, NCDN, CALY, B9D1,
GRIA3, SPAG8, SQSTM1, TCL6, NAGLU, KRTAP1-1, ZMYM5, POM121L9P, ATP2C2, FAM149B1, LOC257152, MAGEB3, NR6A1, SRP14, ONECUT1, ZC3H7B, VCPIP1, AKAP9, KRT19P2, ENTREP2, CCT8L2, IGF2R, KCNA4, IER3, PSORS1C1,
H2BC21, CCDC144A, TOX4, GOLGA6A, DNAJB2, GPR135, BCO1, RBM41, SMG7-AS1, RAD21L1, PRG3, AVPR1A, B3GALT1, CBLB, MASP1, TRIM46, RGS6, AGGF1, S1PR2, RBMXL2, FGF23, NR5A1, DLGAP2, GLP2R, CTAGE1,
TEP1, BLNK, PDCD6, USP49, CDC14A, NUDT7, DNAJC28, ZNF44, PPP4R4, ADCY10, LOC100287387, WDTC1, SLC9A3, APBB2, CEP41, TMEM151B, SOX2, LINC01565, CASP9, CEP152, CCDC71, PPARD, MMP19, RRH, KDM4C

Down-regulated or lower (300):
ABCC8, ABCE1, ABCF2, ABHD6, ADAMTS1, ADCK2, ADO, ADRB1, AGFG2, AGRP, ANAPC1, ANGEL2, ANKRD7, AP5S1, ARHGAP11A, ARIH2, ARPP19, ASPM, ATF7IP2, ATR, ATXN7L1, AURKA, AZGP1P1, AZIN1, BCCIP,
BCL2A1, BFSP1, BIRC5, BRCA1, BRF1, BRMS1, BUB1, CACNA1I, CALU, CAND1, CAPN15, CATSPERG, CCNA2, CCNB2, CCNF, CCP110, CD300C, CDC25C, CDC45, CDC6, CDCA8, CDK1, CDKL5, CDKN2D, CEMP1,
CENPA, CENPF, CENPM, CENPO, CENPQ, CEP85, CEP97, CHAF1A, CHRM4, CNOT4, CNOT9, CSPG4, CST8, CXCR6, CYCS, CYLC2, DBR1, DCAF17, DHX57, DLEU1, DLL3, DNAJC11, DNTTIP2, DR1, DUS2,
E2F1, EEF1AKMT2, EFCAB11, EFCAB14, ELOVL6, ELP4, EMP3, EPM2A, ERCC6L, ERICH1, EWSR1, EXOSC2, FABP5, FANCC, FANCI, FBXO5, FHL2, FHL3, FNBP4, FOXJ3, FOXM1, FRMD8, GARNL3, GCFC2, GEMIN4,
GFRA3, GJB3, GLRX3, GPR173, GPR50, GRIP2, GSTT4, GTSE1, HACD3, HJURP, HNRNPC, HOXD9, HRC, IRF2BP1, ITGB1BP1, ITPK1, KCNQ4, KIF11, KIF20A, KIF20B, KIF4A, KIR3DX1, KRT35, LBR, LHX5,
LLPH, LMTK2, LRP4, LRRC41, MAK16, MAP2K1, MAP3K2, MCM10, MCM3, MCM4, MCMBP, MCPH1, METTL18, MFAP3, MKI67, MMP17, MON2, MRPL19, MSH6, MTHFD1, MTMR1, MTNR1B, MUC8, MYBL2, MYD88,
NAA80, NADK, NCAPH, NCS1, NELFA, NEMP1, NEUROD2, NF2, NOP16, NRF1, NUP85, OCRL, OPA1, OR6A2, PA2G4, PACSIN3, PAICS, PARP1, PARP2, PARPBP, PAX7, PBRM1, PCDHGC3, PDIA5, PHF2,
PHTF2, PICK1, PIP4K2B, PKNOX2, PLK4, POLA2, POLR1G, POLR2D, POLR2I, POLR2K, POP1, POU2F2, POU3F3, PPP2R3C, PPP6R1, PRAME, PRAMEF11, PRC1, PRDM16, PRDM5, PREP, PREX2, PRKCA, PRM2, PRORP,
PROS1, PRPF39, PRR3, PSPN, PTBP1, PTPN1, PTPN9, PTTG3P, QPCTL, QSER1, RAB11A, RAB22A, RAD54B, RANBP1, RASA3, RBM14, RBM25, RBM34, RFC3, RFX2, RGS14, RNF8, RPA3, RPL23A, RPL23AP53,
RRM1, RRP1B, RRS1, RSAD1, SAA3P, SCARA3, SDHB, SEPHS1, SERBP1, SETD3, SFI1, SIGMAR1, SKP2, SLC18A3, SLC41A3, SLC5A6, SMAD9, SMC4, SMG6, SNRPA1, SNRPD1, SNRPD3, SNX17, SPAST, SPTAN1,
SRSF2, ST8SIA2, STAB2, STARD8, SUV39H1, SUV39H2, SUZ12, SYPL1, TAF5, TAS2R7, TATDN2, TBX2, TCOF1, TEX13B, TFAP4, THOC1, THOC5, TIMELESS, TIMM9, TLE1, TMA16, TMEM43, TMPO, TNP1, TNS2,
TPRKB, TRIP13, TYW1, UBE2A, UBE2C, UBR7, UTP20, VSX1, VWA7, WDCP, WDHD1, WDR3, WDR43, XPA, XPNPEP1, YBX2, ZCCHC4, ZCWPW1, ZFP30, ZIM2, ZMYND11, ZNF174, ZNF197, ZNF236, ZNF324B
